# Panobinostat + 5-Azacytidine JJN3 24hr-10nM GSE56623

Organism: Homo sapiens
Source: Enrichr library RNA-Seq Disease Gene and Drug Signatures from GEO
Set type: genes differentially expressed between conditions of a GEO RNA-seq study
Resource: http://www.ncbi.nlm.nih.gov/geo/

Up-regulated or higher (497):
MDC1, SMC4, OTUD5, SQSTM1, EXT2, ID2, SCARB2, HGF, OLFML2B, VPS13B, HSP90AA1, CKAP2, TK1, POLR2A, CDC50A, TPM3, MT-ND3, SLC38A2, MT-ND5, DCAF8, CDKN1C, PLD3, SREBF2, PNP, CFL1,
FAM53C, SFRP2, AHNAK, EEF1A1, HEXIM1, UBE2H, MT-ATP8, NDRG3, LARS1, PRKCB, IDH2, MT-ND4, TMEM59, NUCB1, SESN3, KLF6, HNRNPH1, ZC3H11A, RNF19A, BAG6, MTRNR2L1, MYH9, TSPAN13, SPTAN1, H3-3A,
ADD1, ADD3, MT-ATP6, RPL26, RESF1, CTSB, CDKN1A, GPX4, DST, EPB41L2, DDAH2, IER2, MTATP6P1, FSCN1, CARHSP1, MYL6, CALR, RALBP1, SF3B2, YPEL3, DDX17, CDC37, RUNX2, PJA2, NCOR1,
UBC, NOTCH2, ZMIZ2, RHOA, CLTC, CLDND1, PRRC2C, VMP1, TRAM1, IK, CCNG1, WDR26, SREBF1, SUN2, CORO7, RPLP0, DNMT1, HIPK1, ATP6V0A1, EIF4A2, GNB1, RRM2, HSDL1, MBD1, CDC42,
ITM2C, GTF2IP4, SPEN, YWHAQ, DAD1, EEF1D, TPPP, ACTG1, OGT, ITGB1, ATXN7L3B, DCAF7, JUP, CHP1, WDTC1, CLCN3, NBPF14, PRKCSH, SERINC3, NCAPD2, RPS15A, PRDX1, CLEC7A, CCNI, TPX2,
RPL7A, TOP2B, TMBIM6, ANXA6, BRD2, NUMA1, CYTH1, TBL1XR1, SDC2, TMEM255A, MAPRE2, TAX1BP1, FUCA1, TPRG1L, COTL1, SRGN, CGGBP1, PAPSS1, ACTR2, RIOK3, CKAP5, PTBP3, MAP1LC3B, RPL3, BIRC3,
SYT11, ARL6IP1, RAD21, ARPC5, SNX18, PRRC2B, EIF4B, SUN1, LASP1, SKIC3, ZFP36L2, CPNE3, DYNC1H1, LITAF, MT-ND1, GGH, PKN1, ZNF664, JAK1, HERPUD1, RPL17, SULF1, ATAD2, ARID1A, RPL32,
TMEM123, CDKN2C, MT-ND2, BCL2, EIF4EBP2, NOSIP, VAT1, HAPSTR1, ZNF217, CAP1, RPL18, OGA, F2R, UBR5, TMED10, SF3B1, YWHAZ, MXD4, ATP6V1C1, NUSAP1, UBB, H3-3B, RPL9P8, H1-2, TIPARP,
MTRNR2L12, SEC14L1, SPTBN1, NARF, MKI67, BCL2L11, RAC2, SBF1, CBL, RAB7A, ID3, MAF, FTL, CORO1C, MGAT5, DCAF6, HDLBP, LIMD1, TCF4, GABRB2, MT-CO1, TLN1, HMCES, C6orf89, FAM91A1,
PBXIP1, ETS1, ENC1, API5, CPQ, H1-10, HELZ, NOP53, LTA4H, MKNK2, FLNB, SRRM2, RPA1, SEC31A, IKZF3, ITGB7, PAIP2, CXXC1, BMI1, TRIP12, LENG8, INTS8, STMN1, MYL12B, STAT3,
TMSB4X, ARNT, PPP1R10, NUB1, ESYT1, TP53INP1, RACK1, PKM, TMSB10, EIF3L, CD96, GALM, AKAP13, GLG1, KMT2C, RBL2, RHOBTB3, CCPG1, PPP1CC, KIDINS220, UBA1, APLP2, SLC25A23, GRN, MT-CO3,
HLTF, WNK1, ANXA2, HTT, AFF1, SKP1, HMOX1, KRAS, FOXO3, PALLD, UBR4, RAB10, MYL12A, HMMR, RHOC, MT-CO2, RPL28, SARAF, SHKBP1, LCP1, VPS35, SULF2, NEK9, SON, LPIN1,
USP9X, CYB5R3, STT3B, NEU1, SPOCK1, MYH8, SELENOT, ITM2B, MTRNR2L8, LGALS1, USO1, SDCBP, LMO4, PDXDC1, POU2AF1, MACC1, MXRA7, TOP2A, SLC25A20, EEF1G, TUBB4B, HUWE1, CAST, TENM3, EIF3H,
EFR3A, EPG5, SUGP2, CCDC50, CLSTN1, HNRNPUL1, GBA1, TUBB3, MGST3, SNHG32, ANP32E, GOLM1, OXR1, CENPF, G6PD, FTH1, ANXA5, ATP13A2, HDAC5, DCTN1, DNAJB1, LAMP2, CD59, TPT1, WASF2,
MT-CYB, LRP10, CKB, ST13, ACTN4, RPS27, MTURN, SDHA, USP22, LYN, ATP6V0D1, VIM, DCP2, SUPT5H, AHCYL1, TAF7, DPY19L1, NONO, NIPBL, RNF40, MT-ND4L, CYRIB, FN1, ATP6AP2, CELF2,
MSN, DAP, PIP4K2A, HLA-E, C6orf62, MEF2C, SLC35E2B, RPL23AP42, CBX5, IGF2R, RPL15, OPTN, IL6ST, CTDSP2, COPA, ATP2C1, LRRFIP1, LAPTM4B, UHMK1, NDFIP1, DIAPH1, IQGAP1, FLNA, TUBB4A, BST2,
PRDX5, SMARCA2, PTEN, CDC25B, SUMF2, AP3D1, CREG1, ARHGEF12, GNAS, UBA52, TRRAP, RPS20, ANKRD12, BSG, CPD, TUBA1A, RAB31, RTN3, KIF1B, PTPRF, TPR, SUPT6H, SETX, PSAP, POU2AF3,
SERINC1, ODC1, JUND, LAMC1, SLC41A1, IFI30, OAZ1, EZR, RPL23, PRRC2A, UBXN7, STK4, TCEA1, DDIT4L, PABPC1, MAP2, CALM3, CTNNA1, CTSD, CHSY1, NPC1, CNN2, MCL1, RPL11, PINK1,
MT-ND6, GPBP1, RPL37, NBR1, CHD4, ASAP1, NAP1L1, BHLHE22, B2M, AP2B1, RPL5, ADAR, FYTTD1, SLC4A2, RPL13, CALM1, EIF2AK1, FKBP8, FXR1, PRKACA, ATP6V1A, ZBTB38, RPS18, MIB1, TPM4,
TIMP2, EIF3E, GNAI2, OAT, ATP13A3, OS9, LRRC75A, SLC44A1, PRKAR1A, NCOA4, RPL13A, TAF15, PMVK, TNS3, NRDC, TXNRD1, TMT1A, HP1BP3, ARL6IP5, LMNA, ARPC2, NAP1L4

Down-regulated or lower (497):
ABCF2, ACAT2, ACLY, ACTB, ADI1, ADSL, AFG3L2, AHCY, AHSA1, AK2, ALDH18A1, ALDOA, ALYREF, ANP32A, ANP32B, APH1A, APP, APRT, ARHGDIA, ARHGDIB, ATAD3A, ATIC, ATP1A1, ATP2A2, ATP5F1A,
ATP5F1B, ATP5F1D, ATP5MC1, ATP5MC3, ATP5PB, ATP8B2, AURKAIP1, B4GALT2, BCLAF1, BLMH, BOP1, BRIX1, BTF3, BUD23, BZW2, C1QBP, C8orf33, CACYBP, CAD, CALN1, CANX, CARM1, CCDC86, CCNA2, CCND2,
CCT2, CCT3, CCT5, CCT6A, CCT7, CCT8, CD320, CD74, CDC25A, CDK4, CHCHD2, CIRBP, CKS1B, CLIC1, CLN6, CLPTM1L, CLUH, CMSS1, CNBP, CNDP2, COLGALT1, COPS3, CORO1A, COX5A, CS,
CSDE1, CSE1L, CTPS1, CTSC, CYC1, CYCS, DAZAP1, DCAF13, DCTPP1, DCUN1D5, DDOST, DDX1, DDX18, DDX21, DDX28, DDX39A, DDX56, DHCR24, DHX15, DHX33, DKC1, DLAT, DPH2, DUS1L, DUT,
EBNA1BP2, EEF1B2, EFTUD2, EI24, EIF1AX, EIF2S2, EIF3B, EIF3C, EIF3I, EIF3J, EIF4A1, EIF4EBP1, EIF4G1, EIF4G2, EIF5, EIF5A, EIF6, ELAC2, ELL2, EMC1, ENO1, EPRS1, ETF1, FABP5, FABP5P7,
FARSA, FAS, FASN, FAU, FBL, FKBP4, FMNL1, GADD45GIP1, GAPDH, GARS1, GEMIN4, GEMIN5, GFUS, GHITM, GLB1L2, GNL3, GOT2, GPATCH4, GPI, GRSF1, GRWD1, GSPT1, GTF3A, GYG1, H2AZ1,
HDGF, HINT1, HLA-DPA1, HLA-DRA, HMGA1, HMGB1, HMGN2, HNRNPA1, HNRNPA2B1, HNRNPAB, HNRNPC, HNRNPD, HNRNPDL, HNRNPF, HNRNPL, HNRNPM, HNRNPU, HSP90AB1, HSP90B1, HSPA5, HSPA8, HSPA9, HSPD1, HSPE1, HSPH1,
HYOU1, IARS1, IFRD2, IGHG1, IGKV3-15, IGKV3D-15, IL32, ILF2, ILF3, IMPDH2, INSIG1, IPO4, IPO5, IRAK1, IRF4, JCHAIN, JTB, KARS1, KEAP1, KLHL21, KPNB1, LARP1, LDHA, LDHB, LETM1,
LMNB2, LONP1, LPCAT1, LRRC59, LSM7, LSP1, LTAP1, LY6E, LYAR, LYPLA1, MACROH2A1, MAD2L1, MAN1A1, MAPK6, MARS1, MAZ, MCCC2, MCM2, MCM3, MCM4, MCM5, MCM6, MCM7, MCMBP, MDH2,
ME2, METAP2, MFNG, MIF, MLST8, MRPL12, MRPL15, MRPL20, MRPL3, MRPL37, MRPL4, MRPS15, MRPS24, MRPS7, MRTO4, MTHFD1, MTHFD1L, MTHFD2, MYB, MYBBP1A, MYBL2, MYC, MYDGF, MZB1, NAA50,
NARS1, NASP, NAT10, NCLN, NDUFAB1, NDUFS5, NDUFS6, NFKB1, NHP2, NIP7, NME1, NME1-NME2, NME2, NOB1, NOC2L, NOL11, NOL6, NOLC1, NOP14, NOP16, NOP56, NOP58, NPM1, NPM3, NSUN2,
NT5DC2, NUCKS1, NUCLEOLIN, NUDC, NUP188, NUP210, OXCT1, P4HB, PA2G4, PABPC4, PAICS, PARK7, PARP1, PCNA, PDCD5, PDIA3, PDIA6, PES1, PFDN2, PFN1, PGAM1, PGAM5, PGK1, PHB1, PHB2,
PIEZO1, PLK1, PM20D2, POLD2, POLDIP2, POLE3, POLR3H, POM121, PPA1, PPAT, PPIA, PPIB, PPIF, PPIH, PPIL1, PPP1R14B, PRDX3, PRDX6, PRELID1, PRKDC, PRMT1, PRMT5, PRPF19, PRPF8, PSMA2,
PSMA5, PSMA7, PSMB10, PSMB2, PSMB3, PSMB6, PSMD11, PSMD8, PSME2, PSME3, PSMG1, PTBP1, PTDSS1, PTMA, PTP4A1, PUF60, PYCR1, RAC3, RAN, RANBP1, RANGAP1, RAVER1, RBM3, RBM8A, RBMX,
RCC1, RCC1L, RCC2, RP11-572P18, RPL10, RPL10A, RPL14, RPL19, RPL21, RPL24, RPL27, RPL27A, RPL30, RPL34, RPL35, RPL35A, RPL6, RPL8, RPLP1, RPLP2, RPN1, RPN2, RPS12, RPS14, RPS15,
RPS17, RPS21, RPS23, RPS24, RPS27A, RPS3A, RPS4X, RPS5, RPS7, RPS8, RPSA, RRM1, RRP1, RRP1B, RRP9, RSL1D1, RUVBL1, SAE1, SCAMP3, SCARB1, SCD, SEC61A1, SEH1L, SERBP1, SET,
SF3A3, SF3B3, SFXN1, SHMT2, SIGMAR1, SLC16A1, SLC1A5, SLC25A10, SLC25A32, SLC25A5, SLC38A5, SLC39A8, SLC3A2, SLC52A2, SLC7A1, SLC7A5, SLC7A6, SMN2, SNRPA1, SNRPB, SNRPC, SNRPD1, SNRPE, SNU13, SORD,
SPCS3, SRM, SRP72, SRPRA, SRPRB, SRSF1, SRSF2, SRSF3, SRSF7, SSBP1, SSRP1, STOML2, SUPT16H, SYNCRIP, TAGLN2, TAP2, TCF3, TCOF1, TCP1, TFDP1, TFRC, TIMM13, TIMM44, TIMM50, TKT,
TMED3, TMED9, TNFRSF1B, TNPO1, TOMM40, TOMM5, TOMM6, TOP1MT, TOR3A, TRA2B, TRAP1, TRIM28, TRIP13, TSR1, TTLL12, TUBA1B, TUFM, TXN, TXNDC5, TYMS, U2AF2, UAP1, UBA2, UBE2J1, UBTF,
UCK2, UNC13C, UQCRC2, USP36, UTP4, VARS1, VDAC1, VDAC3, WDR3, WDR43, WDR77, XBP1, XPO1, XPO5, XPO6, XPOT, XRCC5, XRCC6, YARS1, YBX1, YWHAE, YWHAG

Study: GSE56623
